Doxorubicin-3 mg/kg in Saline-Rat-Liver-5d
Rattus norvegicus, Enrichr library DrugMatrix

Set type: genes differentially expressed in rat or human cells and tissues after a compound
Resource: https://ntp.niehs.nih.gov/drugmatrix/

Up-regulated or higher (334):
A2m, Abhd14b, Acaa2, Acox1, Acox2, Acsl4, Acsm2, Acy1, Adh1c, Adhfe1, Adi1, Afg3l2, Auh, Ahcy, Ak2, Ak3, Akr1c3, Akr1d1, Alad, Aox1, Apcs, Apoa1, Apoa5, Apoc1, Arf4,
Arf5, Asgr1, Asgr2, Asic3, Aspg, Tat, Atp5mc2, Atp6v0b, Bola1, Bpnt1, Bri3, Btf3, Bzw1, C13h1orf115, C1qbp, C2, C4bpa, C4bpb, C9, Ca5a, Ccng1, Ccs, Cd302, Cd63, Cdc42,
Cdh1, Cdkn1a, Cela1, Cfi, Churc1, Cib1, Cisd1, Cks1b, Cldn3, Cltc, Clu, Cmc1, Cnn3, Commd5, Comt, Cops4, Cox14, Cpn1, Cpt1a, Cr1l, Cstb, Ctsl, Cxcl1, Cyb5a, Cyp1a2,
Cyp2c6, Cyp2e1, Cyp3a18, Cyp3a23-3a1, Cyp3a9, Cyp7a1, Dcn, Dcxr, Ddx27, Decr1, Dlc1, Dnaja2, Dnajb9, Uox, Dpyd, Dram2, Dsp, Dusp7, Dynll2, Eef1b2, Eif2s1, Eif3h, Eif4a1, Eif5, Enc1,
Enpp2, Ephx1, Ephx2, Erlin1, Esd, F10, F5, Fabp7, Farsb, Fbxo9, Fcgrt, Fh, Fmo1, Fmo5, Ftcd, Gadd45a, Gchfr, Gclm, Gda, Gemin6, Gls2, Glyatl2, Gnmt, Gnpnat1, Gpnmb,
Grpel1, Gstt3, Gys2, Haao, Hadhb, Havcr1, Herpud1, Hmgn1, Hnrnpf, Hnrnpk, Hpn, Hprt1, Hsd17b2, Hspa8, Hspe1, Igfbp2, Il33, Inmt, Ipo7, Itih3, Itih4, Itpa, Ivns1abp, Jade1, Jkamp,
Jtb, Junb, Kdelr2, Kgd4, Klf9, Klkb1, Kmo, Lamtor2, Larp4b, Lcat, LOC679725, Lrp11, Lsr, Lurap1l, Lypla2, Lyplal1, Mat1a, Mbl1, Mdh2, Mgmt, Minpp1, Mpc1, Mpnd, Mpst, Mrpl43,
Mrps12, Mst1, Mtpn, Myadm, Ndufa5, Ndufb10, Ndufb11, Nfe2l2, Nherf1, Nipsnap1, Nipsnap3a, Nit2, Nlrp6, Npm1, Nqo1, Nr1i2, Nrbp2, Pacc1, Pah, Pbld1, Pcbp1, Pcolce, Pdia5, Pemt, Pgcka1,
Pigr, Pla1a, Plau, Plg, Plpbp, Plpp5, Pmpca, Pold4, Polr2i, Popdc2, Ppif, Ppp2r5e, Ppp3r1, Prkar2a, Prkd3, Proc, Prodh1, Psma4, Psma6, Ptpn21, Rab29, Rack1, Rbis, Rcl1, Rdh16,
Reln, Retreg1, Retsat, RGD1561181, RGD1564906, Rmnd1, Rnasek, Rnd2, Rnf128, Rnf181, Rnf5, Rnls, Rpl10, Rpl10a, Rpl12, Rpl18, Rpl23, Rpl39, Rps10, Rps11, Rps15, Rps19, Rps20, Rps3a, Rps6,
Rps8, Rpsa, Rraga, Sat2, Scp2, Sdc2, Sds, Sec11a, Sec23b, Selenof, Selenop, Sephs2, Serp1, Serpina10, Serpina3n, Serpina7, Serpind1, Slc10a1, Slc25a10, Slc27a2, Slc2a2, Slc2a9, Slc38a3, Slc38a4, Slc3a2,
Slc40a1, Slco2b1, Smad5, Snrnp25, Snrnp27, Snrpel1, Snw1, Snx5, Spcs3, Srm, Srsf11, Ssna1, Ssr2, Stap2, Stard10, Stat2, Stat3, Stbd1, Sulf2, Sult1a1, Tbca, Tcp1, Timm13, Timm23, Timm8a1,
Tm4sf4, Tmed2, Tmem14c, Tmem176a, Tmem218, Tmem256, Tmt1a, Tnfrsf1a, Tomm22, Top1, Tram1, Trappc13, Trir, Tspan12, Tuba1b, Ube2b, Ubl3, Ufsp2, Ugdh, UGT1A6, Unc50, Ung, Urah, Urod, Use1,
Uxt, Vdac2, Vegfa, Vtn, Wbp2, Wfdc2, Xylb, Yipf5, Zfand6

Down-regulated or lower (266):
Lamp2, Cxcl12, Ldha, Cth, Slpi, Ccl6, Cib2, Cyp2c11, Pon1, Abcc2, Agpat2, Adtrp, Perp, Acadm, Alb, Cideb, Mvd, Mif, LOC366772, Adipor2, Tpcn1, Rpl32, G0s2, Ran, Egfr,
Acsl1, P4hb, Tollip, Map2k5, Cavin3, Cd74, Sigmar1, Akr7a3, Mgst1, Cpb2, Mgat4b, Crot, Znrf1, Bach1, Acadl, Taldo1, Cyp51, Tmed9, Serpina3m, Prelid1, Ugp2, Lipc, C1qa, Lamp1, Tsc22d1,
Pklr, Abcb11, Pgrmc2, Apoa2, Hexa, Rbm8a, Maob, Csad, Clpx, Dhrs3, Nudt4, Psme4, Sumo3, Hao2, Tpst2, Col4a1, Uqcrh, Acad8, Serpina3c, Gsta2, LOC120101643, Iftap, Tmed7, Fbp1, Ldhal1,
Sult2a1, Kynu, Kat2b, Apoe, Fasn, Pttg1ip, Rps17, C1qc, Ei24, Cbs, Isca2, Ang, Stmp1, Dhtkd1, Rnase4, Smpd1, Gck, Idi1, Secisbp2l, Abcc6, Myh9, Prodh2, Slc25a25, Son, Stac3,
Fbxw5, Enpep, Ugt2b15, Copz1, Plac8, Fam120a, Slc25a30, Amfr, Srrm2, Alas2, Pkdcc, Aif1, Acat1, Rnaset2, Nrep, Ctss, Atp5mc1, Dgat2, Cyp4f6, Hadh, C3, Txnip, Hmga2, Btg2, Cmbl,
Insig2, Ube2l6, Fetub, Tst, Mrfap1, Pgrmc1, G6pc1, Fads1, Msmo1, Nr1h4, Ces1c, Ndufb8, Amacr, Atp5mc3, Cyp2c22, Akap4, Rpl6, Pecr, Helz2, Sod1, Atp13a1, Csrp1, Slc22a18, Prph, Wbp1l,
Sert1, Txndc15, Osgin1, Ppdpf, Hacl1, Pnrc1, Kcna2, Slc22a7, Tyrobp, Papss2, RGD1309362, Oas1k, Fcna, Oaf, Ebp, Smim14, Fads2, Nsdhl, Fth1, Txn1, Fabp1, Pgk1, Mrps5, Arap1, Ethe1,
C1qb, Sparc, Mxd4, Atp5f1a, Tmbim6, Tsku, Erp29, Nnt, LOC100910973, Ybx1, Slc39a8, Gc, Avpr1a, Acta2, Dexi, Aadat, RGD1565157, Agt, Inhbe, Gckr, Slc22a1, Baat, Srd5a1, Eci3, Mgat3,
Acly, Arhgef19, Ibsp, C17h6orf62-ps1, Vkorc1, Hsd17b10, Adra2b, Cmtr1, Sdf2l1, Pck1, Psmb9, Pnp, Psmb3, Etfb, Tmem150a, Ier2, Slc46a1, Nptxr, Gstm1, Acads, Mrpl15, Ppp1r3c, Acss2, LOC302085, Cox5a,
Crem, Tob2, Pts, Ddc, Gbe1, Dcaf4, Tubb4b, Rida, Sc5d, Rarres2, Cox7b, HSD3B, Slc16a1, Atp5f1c, Sult1e1, Mtarc2, Nedd4, Me1, Npc2, Nt5e, Pdia3, Serping1, Prdx4, Notch2, Dnase1l3,
Lypla1, Dio1, Hspa5, Khk, Terf2ip, Inpp5d, Gk, Tmem135, RT1-Da, Swi5, Hrg, Hmgcs1, Tmem205, Id2, Azgp1, Sdhb
